# TMF1

Organism: Homo sapiens
Source: Harmonizome dataset CM4AI KOLF21J CRISPRi Gene Perturbation Atlas
Set type: gene perturbation
Association: gene-gene perturbation associations by differential expression of gene A following perturbation of gene B
Measurement: gene expression by RNA-seq

TATA element modulatory factor 1.  (NCBI Entrez Gene Database, 7110)

Increased expression (237):
FAM240C, LOC390937, IL2RB, PLEK2, CLEC4C, MMP3, FUT6, ADGB, KCNE2, NTSR1, F7, ZCCHC18, RTL5, CCNI2, OR10A2, LEP, SIRPB1, UCP1, STRA8, HBA1, FAM221B, PRL, SLC30A4, OR13D1, TRIM77,
OLFM4, LYZL6, MT1HL1, MYCT1, ADAD2, SSTR3, MYOM3, SFTPB, RTP4, RXRG, CHRNA10, OR6J1, SGCA, SGCG, METTL21C, GALP, MYL3, CSNK2A3, ZBED11, TMEM89, LGI1, TMEM121, PTK6, KRT74, GFAP,
MRC1, TSSK1B, FAM237A, PRG4, ABCB11, NPIPB7, CELA2A, C1QTNF8, SLC45A2, CATSPER3, FRG2C, FCER2, OR52E6, TMPRSS3, ZNF606-AS1, CSP2, PRRT1B, CD8B2, H2BW1, CCDC198, H2BC1, OTOS, PDF, CLIP4, TEX101,
PTPRH, PI16, HPCAL4, SPINK1, DDIT4L, DNASE1L2, TM4SF4, TOMM20L, CASP5, TNFSF15, FAM180A, CHRND, DTHD1, IL12RB1, NKX3-1, SPDYE6, OR6T1, TMEM212, UPK3A, NKAPL, NPAP1, MYBPC3, DCST1, PLA1A, SPATA31A1,
ARR3, SLCO2A1, EHF, POF1B, CDC20B, LCNL1, KCNK7, PCDHGB5, HS3ST6, PHOSPHO1, MOS, HSF4, CLEC1A, SLFN12L, OR13G1, HHATL, SPHKAP, CYP26B1, TEKT2, ISLR, SAMD7, ENTPD8, TBX1, CTXN2, FGB,
TRIM55, IL36R, TCP11X2, SIGLEC15, NIPAL4, NPFFR1, WFDC6, CHRNA1, DNAJC22, S100A12, CASQ2, CNGB1, ASCL2, IFNK, TMEM86A, ITGAX, CARNS1, SLITRK6, BPIFC, LY6G5C, MGP, SLC51B, ATP6V0D2, SMPD1, C4BPA,
TBC1D26, ASCL1, C9orf57, ANKRD1, PPP1R3A, PLGLB2, GCM1, YBX2, TAPBPL, ANKRD28, RALGPS2, PRKCB, DGKH, GALNT18, TRMT2A, ERC2, SLC2A8, HOOK3, TMIGD3, FHIP2A, C1orf21, DHODH, ZNF510, METAP1, VCF2,
POC1B-DUSP6, BLZF1, OSTF1, SYNJ2BP, ERICH6, CLCF1, USP42, CYP4Z1, PEAK1, DNAAF1, CTNNAL1, FANCI, UNC13B, ZFAND3, CSMD3, BAAT, USP21, SLC22A3, IGSF23, PFDN4, LAMTOR2, ANKRD12, PPP2R5E, MFN2, FAM13A,
C11orf96, BTN1A1, RXFP1, DNAJC16, SERPINB8, SMIM31, RTL4, RRH, SNX31, C6orf118, MLIP, ADGRB3, ZNF778, RBM41, SYP, ABL2, DAP, MRPS31, DLC1, NISCH, ZNF219, TRIM24, GBA2, GSTM4, RUFY3,
NFATC2IP, SNTG2, FEM1C, ZNF678, MAPRE2, FNDC10, IRGQ, NUDT22, CFAP96, TRIM16, YDJC, SNAPC3

Decreased expression (113):
FAM163B, SLC31A2, GUCY2D, HIPK4, SCNN1B, CAMK1G, HPD, CHCT1, AADACL3, CLEC19A, CD160, CLRN1, CYP2A6, SLC6A4, LRRC8C-DT, ALPK2, GADL1, PFKFB1, PRSS22, NPIPA8, ETV4, MAPK8IP1, CHRNB3, SLC28A1, NRSN1,
TNFRSF19, PCDHAC2, RIBC1, ANKRD55, CPLANE2, SPRR2F, ANKRD42-DT, PPP1R14C, NRIP2, CNTFR, NHLRC1, NUPR1, TBXA2R, GABRR2, HPF1, ZBTB7B, NDUFB11, SLC7A1, POLR3B, VCAN, POLR1B, VAMP2, PWP2, NFS1, PPP2R3B,
EIF3D, WDR11, MED31, IMMT, BMP8A, PCP4L1, GMNC, WDR48, SLC5A10, FAM107A, DIRAS1, CAPN11, OR56A1, SYNPO, KLRB1, S1PR5, YPEL4, TFPI, SLC13A5, CASS4, KCNA3, HSF1, FSTL3, ZKSCAN7, SLC38A6,
RET, DUSP1, SAP30L, DNM1, PODXL2, GAS6, ZNF365, VSTM2B, KIF2A, SCAMP1, ZFP1, DGAT2, GPR146, CACNB3, SELENOT, ZNF133, BICDL1, ETFRF1, SLC25A28, GSPT1, NBPF10, BLMH, LUC7L, EFR3B, TMEM127,
BCL6, NFU1, CDKN2AIP, VAMP8, RPL6, ZCCHC10, SMARCC2, COMTD1, TMEM253, PHYKPL, KIF23, DOT1L, ZNF221
